LJP005 MCF10A 3H-trametinib-10
Homo sapiens, Enrichr library LINCS L1000 Chem Pert

Set type: genes differentially expressed after treatment with a drug or compound
Resource: https://clue.io/

Up-regulated or higher (20):
CSRP2 CYP4B1 DEPP1 GPNMB GPSM2 H2BC8 HOXC6 ID2 JUP MATN2 NUPR1 PIR QPRT RGS2 TCF4 TLE1 TNFSF10 TNS1 TSC22D3 VAV3

Down-regulated or lower (88):
- ADORA2B (adenosine A2b receptor)
- AIM2 (absent in melanoma 2)
- ALDH1A3 (aldehyde dehydrogenase 1 family member A3)
- AMD1 (adenosylmethionine decarboxylase 1)
- ARHGEF2 (Rho/Rac guanine nucleotide exchange factor 2)
- BCAR3 (BCAR3 adaptor protein, NSP family member)
- BCL2A1 (BCL2 related protein A1)
- BHLHE40 (basic helix-loop-helix family member e40)
- CCN1 (cellular communication network factor 1)
- CEACAM1 (CEA cell adhesion molecule 1)
- CEACAM7 (CEA cell adhesion molecule 7)
- CFLAR (CASP8 and FADD like apoptosis regulator)
- CLDN4 (claudin 4)
- CXCL3 (C-X-C motif chemokine ligand 3)
- CXCL8 (C-X-C motif chemokine ligand 8)
- DCBLD2 (discoidin, CUB and LCCL domain containing 2)
- DKK1 (dickkopf Wnt signaling pathway inhibitor 1)
- DUSP2 (dual specificity phosphatase 2)
- DUSP4 (dual specificity phosphatase 4)
- DUSP5 (dual specificity phosphatase 5)
- DUSP6 (dual specificity phosphatase 6)
- EGR1 (early growth response 1)
- EGR2 (early growth response 2)
- EGR3 (early growth response 3)
- EHD1 (EH domain containing 1)
- EMP1 (epithelial membrane protein 1)
- ENC1 (ectodermal-neural cortex 1)
- ENPP1 (ectonucleotide pyrophosphatase/phosphodiesterase 1)
- EPHA2 (EPH receptor A2)
- EREG (epiregulin)
- EVI2A (ecotropic viral integration site 2A)
- EXOSC4 (exosome component 4)
- F2RL1 (F2R like trypsin receptor 1)
- FAS (Fas cell surface death receptor)
- FHL2 (four and a half LIM domains 2)
- FN1 (fibronectin 1)
- FOSB (FosB proto-oncogene, AP-1 transcription factor subunit)
- FOSL1 (FOS like 1, AP-1 transcription factor subunit)
- HBEGF (heparin binding EGF like growth factor)
- HK2 (hexokinase 2)
- HMGA2 (high mobility group AT-hook 2)
- IER2 (immediate early response 2)
- IER3 (immediate early response 3)
- IL6 (interleukin 6)
- JUNB (JunB proto-oncogene, AP-1 transcription factor subunit)
- KLF4 (KLF transcription factor 4)
- KYNU (kynureninase)
- LIF (LIF interleukin 6 family cytokine)
- LOC100505650
- LPXN (leupaxin)
- LXN (latexin)
- LYZ (lysozyme)
- MAFF (MAF bZIP transcription factor F)
- MARCKS (myristoylated alanine rich protein kinase C substrate)
- MCL1 (MCL1 apoptosis regulator, BCL2 family member)
- MLPH (melanophilin)
- MYC (MYC proto-oncogene, bHLH transcription factor)
- NET1 (neuroepithelial cell transforming 1)
- NR4A1 (nuclear receptor subfamily 4 group A member 1)
- NR4A2 (nuclear receptor subfamily 4 group A member 2)
- NR4A3 (nuclear receptor subfamily 4 group A member 3)
- NT5E (5'-nucleotidase ecto)
- PDP1 (pyruvate dehydrogenase phosphatase catalytic subunit 1)
- PHLDA1 (pleckstrin homology like domain family A member 1)
- PHLDA2 (pleckstrin homology like domain family A member 2)
- PLAT (plasminogen activator, tissue type)
- PLAUR (plasminogen activator, urokinase receptor)
- PTPN12 (protein tyrosine phosphatase non-receptor type 12)
- RPIA (ribose 5-phosphate isomerase A)
- SATB2 (SATB homeobox 2)
- SCG5 (secretogranin V)
- SCGB2A2 (secretoglobin family 2A member 2)
- SDC4 (syndecan 4)
- SERPINB2 (serpin family B member 2)
- SLC16A3 (solute carrier family 16 member 3)
- SMAD3 (SMAD family member 3)
- SOX9 (SRY-box transcription factor 9)
- SPRY2 (sprouty RTK signaling antagonist 2)
- SPRY4 (sprouty RTK signaling antagonist 4)
- STC1 (stanniocalcin 1)
- STEAP1 (STEAP family member 1)
- STX1A (syntaxin 1A)
- TFF1 (trefoil factor 1)
- TFPI2 (tissue factor pathway inhibitor 2)
- TM4SF1 (transmembrane 4 L six family member 1)
- UAP1 (UDP-N-acetylglucosamine pyrophosphorylase 1)
- VCAN (versican)
- ZFP36L1 (ZFP36 like 1 zinc finger CCCH-type)
